UTS2R knockdown 96h PC3
Homo sapiens, Enrichr library L1000 Kinase and GPCR Perturbations

Set type: genes differentially expressed after knockdown, knockout, mutation or overexpression of the named gene
Resource: https://clue.io/

Up-regulated or higher (300):
ABCC10, ABCG4, ABI3BP, ACAN, ACKR2, ACRV1, ACTG1, ADAM11, ADAM30, ADAMTS7, ADGRF1, ADGRL3, ADRB3, AKAP3, ANKRD7, ARHGEF1, ARNT, ATP6V0A2, BMP3, BRSK2, BTN2A1, BTNL2, C12orf43, C1orf116, C1QL1,
C22orf31, C2orf42, CALD1, CAMK1G, CAMKK2, CARD14, CASKIN2, CASP2, CASP3, CATSPERG, CBLB, CCDC134, CCDC70, CCDC87, CCIN, CCNG2, CD38, CD7, CDC14A, CDKN2D, CEACAM4, CEP250, CHAD, CLDN11, CNPPD1,
CNPY3, COPE, COPS2, COPS5, CRBN, CREBBP, CRHR2, CROCC, CRTC1, CRYGA, CST8, CTNNA3, CUL3, CXXC4, DENND6B, DGCR5, DHRS2, DKFZP434A062, DLG1, DLX2, DNAJB2, DNAJC8, DNM2, DTNB, ECHDC3,
ELL, ELP3, ENG, ERICH1, ERN1, ESR2, EXTL1, FAM182B, FLCN, FNTA, FOXN1, FRMD1, FSTL4, G3BP2, GAB1, GABRB2, GAST, GATAD2A, GBF1, GDPD2, GEMIN4, GFI1, GFRA2, GFRA4, GJA8,
GML, GPR4, GPR52, GRIN1, GRM3, GSDMD, GTPBP1, GTPBP2, GYG1, H2BC5, HEYL, HHIPL2, HHLA1, HINFP, HLA-B, HMGB3P1, HMGCR, HOXC13, HPSE2, HSD17B7, HTRA1, IFNA4, IFRD1, IGKC, IGKV1-5,
IL36G, INPP5K, IRF2BP1, JAK3, JUNB, KCNJ5, KCNQ4, KEAP1, KHDC4, KIAA1614, KIF2C, KIF5C, KLF17P1, KLK14, KRT4, KSR1, LANCL1, LENEP, LGI2, LIMA1, LIMK2, LLGL1, LRRFIP1, LRRK1, LSM2,
LUZP4, LYPLA2, MAP1S, MAP2K4, MAP3K4, MAPRE3, MBTPS1, MEAK7, METTL4, MINDY3, MINK1, MKNK1, MKRN2, MROH7, MRPL2, MRPL24, MS4A2, MS4A5, MUC8, MVP, MYBL1, MYL10, MYL12B, NAMPT, NAT8,
NELFA, NEU3, NFATC4, NLGN3, NMNAT2, NNAT, NPHP1, NPRL3, NPY6RP, NR6A1, NRBP1, NXF2, OTOF, P2RY2, PAX7, PBRM1, PCDHGC3, PCMT1, PFN1, PHF7, PISD, PLA2G6, PLAAT2, PLCB2, PLEKHA6,
PLEKHA8P1, PLP2, POMT1, POR, PPP1R2C, PPP1R8, PPWD1, PRKAR1B, PRKG2, PRKN, PROS1, PRPH2, PRPS1L1, PRR34, PSMA3, PSMB9, PTGES2, PYGO1, QRSL1, RAB31, RAP1GDS1, RAX, RBBP5, RCE1, RMC1,
RNF114, RPL10A, RPL17, RPLP2, RRN3, RSPH6A, S100A5, SBF1, SCAF11, SCAND2P, SCN5A, SCNN1B, SCO2, SECISBP2, SEMA3B, SH3TC2, SH3YL1, SHCBP1L, SIGLEC6, SLC10A2, SLC24A2, SLC28A1, SLC35H1, SLC52A2, SMARCA5,
SMCP, SNCB, SOX4, SPG11, SQSTM1, STAM, STAM2, STK17A, STOML1, SUN2, TACR1, TBCC, TBX2, TBXA2R, TDG, TMEM87A, TNFRSF14, TNIP2, TNP1, TOM1L2, TP53TG5, TRBV10-2, TRIB2, TRIM17, TRIM31,
TSN, TSPY1, TSR1, TSR2, TTC22, TUBB4A, U2AF2, UBE2I, VAMP5, VEGFA, VGLL1, VPS53, WIZ, WSCD2, WT1-AS, YWHAH-AS1, ZC3H3, ZIM2, ZNF335, ZNF550, ZNF749, ZNF76, ZNF768, ZNF787, ZNRF4

Down-regulated or lower (300):
A1CF, ACAP2, ADCY10, ADRA1B, AGBL5, AGO1, AGTPBP1, AHSG, AKR1C4, ALDH8A1, ANAPC13, ANKRD11, ANXA3, AP3M2, ARIH2, ASCL2, ATG7, ATP5MC3, ATP8A2, B9D1, BAD, BAIAP2L2, BBS1, BLOC1S1, BTBD2,
CABP2, CAD, CALM2, CALML4, CBARP, CCDC144A, CCDC22, CDC25B, CDC25C, CDC45, CDCA3, CDKN2B, CELA3A, CEP152, CEP63, CERNA1, CHAF1A, CLCC1, CLEC11A, CLEC4E, CLUHP3, COL1A1, COMMD4, COQ7, CPED1,
CPLX2, CRELD2, CRYGC, CRYZL1, DBT, DCTN5, DDX10, DGKE, DHFR, DHRS7, DIABLO, DIAPH2, DIAPH2-AS1, DMAC2L, DNMT3L, DUS2, E2F1, E2F4, EDN3, EIF2B2, EIF5B, ELK4, ENOPH1, ENY2, EPB41L2,
EPB41L5, ETF1, F11, FANCA, FANCI, FBN1, FDPS, FGF3, FLT3LG, FXN, GDF11, GEMIN2, GFRA1, GJA4, GOLGB1, GON4L, GPC5, GPHN, GPR107, GPR68, GRB14, GRTP1, H2AC16, H2BC13, H2BC17,
H3C11, HEBP2, HMGB1, HNF1A, HNMT, HSD17B11, HSPA8, IFNA5, IFNAR1, IFT22, IL22, IMPG2, ING2, ING4, INHBC, INO80B, INVS, IPO9, IQCC, IRX4, ISG20L2, ITSN1, KCNK7, KIAA1549L, KIF22,
KLF3-AS1, KRT35, KRTAP9-9, LCAT, LEP, LIMD1, LINC00652, LINC00837, LINC01711, LINS1, LOC100127886, LOC100129361, LOC100506469, LOC100507619, LOC1720, LRRC59, LYN, MACF1, MAGEB1, MAGEC2, MANBA, MAP3K14, MAPK11, MAPKAPK5-AS1, MCM3,
MCM3AP, METTL17, MGC4859, MLH1, MLNR, MMP27, MOCS1, MORC1, MRPS14, MSH4, MT1G, MTAP, MTMR4, MTMR7, MTOR, MYCT1, MYO1A, MZF1, NCKIPSD, NCLN, NDUFS8, NEDD8, NELL1, NEU2, NKAIN1,
NKIRAS2, NME1, NR2F2, NSMCE4A, OCLM, OPRPN, OR1A2, OR2F2, OR7A10, ORAI2, OXA1L, PAPOLB, PCBD1, PF4V1, PIN1, PKMYT1, PKP4, PLG, PLGRKT, PLXNA1, POLQ, POLR2K, POSTN, PPM1G, PPP2R5A,
PRO2012, PRSS1, PSMB10, PTPN9, PUM1, RACGAP1, RAD51, RAMP1, RANBP1, RBM15B, RCAN3, REPIN1, RFC5, RNASE4, RND2, RPA2, RPL10, RPL12, RPL23A, RPL39, RPL41, RPLP0, RPRD1A, RPS18, RPS23,
RPS27, RPS2P45, RPS6KA6, SCRT1, SECTM1, SEMA6D, SEPTIN4, SERPINB9, SF3A3, SFXN3, SLC25A31, SLC2A11, SLC2A2, SLC35B1, SLC44A1, SLC6A2, SLCO5A1, SMC1A, SMC2, SMR3B, SMYD2, SNF8, SOX11, SP100, SPO11,
SRRD, ST20, ST3GAL2, ST8SIA2, STIL, STK16, STXBP6, SURF1, SYCE1L, SYNJ2BP, SYT5, TAF6L, TEDC2, TLR6, TMEM238L, TNNI3K, TOMM70, TRIP12, TRMT61A, TRMU, TROAP, TRPC6, TSPAN31, TTPAL, TXNRD2,
TXNRD3, TYMS, UBAC1, UBE4B, UBR5, UBR7, UNKL, UPF3A, UQCRH, VEGFB, WDCP, WRAP73, XYLB, YY1AP1, YY2, ZFYVE21, ZNF214, ZNF232, ZNF263, ZNF267, ZNF3, ZNF343, ZNF668, ZNF835, ZNHIT1
